Gene list: Tau-P301S Sorted Cell Types GSE93180 1
Species: Mus musculus
Database: Enrichr library RNAseq Automatic GEO Signatures Mouse
Study: GSE93180
Set type: genes differentially expressed between conditions of a GEO RNA-seq study

Up-regulated or higher (250):
Abcf2 Abr Adam8 Adcy7 Ahnak2 AI607873 Akap5 Akt3 Aldoa Alpk1 Anapc15 Ank Apbb2 Aplp2 Apoe Arhgap26 Arhgef7 Asph Atf3 Atosa Atp6v0c Axl B2m B4galnt1 Bag1
BC005537 BC037034 Bcl6 Bhlhe40 C1qb C3 C3ar1 C4b Cacna1a Cacna1d Cadm1 Ccl3 Ccl6 Cd300lb Cd63 Cd68 Cd74 Cd83 Cd84 Cers6 Ch25h Cic Clec7a Clint1 Cpeb2
Creb3l2 Csf1 Csf2ra Cst7 Ctsa Ctsb Ctsd Ctsl Ctsz Cybb Daam1 Ddhd1 Dgkz Dnajb14 Dnmt3a Eef1a1 Eef2 Egr1 Egr2 Etl4 Fam20c Fau Fgd6 Fgr Fmn1
Fnip2 Fth1 Ftl1 Fyb1 Galnt7 Gas2l3 Gm10240 Gm10275 Gm10780 Gm13370 Gm15500 Gm15953 GM20721 Gm2a Gm5970 Gnptab Gpnmb Grn Gvin1 Gvin4 H2-Ab1 H2-D1 H2-K1 H2-M3 H2-Q5
H2-Q6 Hif1a Hivep3 Cpd Hvcn1 Ifi204 Ifi206 Ifi209 Ifi211 Ifi27l2a Ifit3 Ifitm3 Igf1 Il4i1 Itga5 Itgax Kcnj2 Klrb1b Lag3 Lamp1 Larp1 Lgals3 Lgals3bp Lilrb4a Lilrb4b
Lox Lpl Lrpap1 Ly9 Lyst Lyz2 Mfsd12 Morf4l2 Mpeg1 mt-Atp6 mt-Atp8 mt-Co1 mt-Co2 mt-Co3 mt-Cytb mt-Nd1 mt-Nd4 mt-Nd5 Psap Mtrnr2l7 Mx1 Myo1e Myo1f Myo5a Myo9b
Ndst2 Nfe2l2 Nol4l Npc2 Npnt Oas2 Oasl2 Oxct1 Pabpc1 Pdgfa Pirb Plek Plekha1 Plekhm2 Postn Ptchd1 Ptger4 Ptprc Tns1 Rab7b Rai1 Rai14 Rap2b Rasal3 Rcan1
Rftn1 Rnf213 RP23-145I16.3 Rpl10a Rpl11 Rpl12 Rpl13 Rpl13a Rpl14 Rpl18a Rpl21 Rpl22 Rpl23 Rpl23a Rpl26 Rpl27-ps3 Rpl29 Rpl3 Rpl31 Rpl31-ps8 Rpl32 Rpl36a Rpl37 Rpl38 Rpl39
Rpl4 Rpl41 Rpl6 Rplp1 Rps11 Rps12-ps3 Rps12l1 Rps15 Rps19 Rps2 Rps23-ps1 Rps24 Rps25 Rps27 Rps27a Rps3a1 Rps4x Rps6 Rps8 Rpsa Rtp4 Scpep1 Sdc3 Spp1 Siglecf
Slamf7 Slamf9 Slc11a1 Lat2 Soat1 Speg St8sia6 Stat1 Sulf2 Tcim Tent5c Timp2 Tlr2 Tnfsf8 Tor3a Tpt1 Trim30a Trpm6 Tubb6 Uba52 Usp12 Vps13c Zfand2a Zmynd15 Znfx1

Down-regulated or lower (250):
1700025G04Rik, 2300009A05Rik, 4930432E11Rik, A330044P14RIK, Abcb4, Abl1, Acad9, Ago2, Aipl1, Amer1, Amot, Aox4, Aqr, Asb1, Atf7, Atp2b4, Bank1, Bard1, Bcl11b, Bco1, Bmp3, Brd1, C030005K15Rik, Calm2, Capn6,
Casz1, Ccdc15, Ccdc162, Ccdc9b, Ccr5, Cd300a, Cd33, Cd55, Cdca7, Cdk5r1, Ceacam1, Ceacam2, Cep128, Cers4, Chd9, Clec12a, Cmya5, Cndp1, Cnga1, Cnpy3, Cntn3, Cntnap5a, Col1a2, Commd8, Cplx2,
Cryba4, Crybb1, Csmd3, Csn2, Cx3cr1, Cxcr2, Dennd1b, Deptor, Hrh2, Dlg2, Crp, Dmtf1l, Dock10, Dscc1, Eapp, Ecm2, Ecscr, Eef2k, Eif2ak2, Eif4ebp1, Elmo1, Emp2, Epha5, Ermn, Fchsd2,
Foxj3, Fry, Gabra2, Gabrg1, Gal3st2c, Gal3st3, Galnt17, Garnl3, Gfod2, Ggta1, Gja8, Glrx2, GM10038, GM10715, GM10717, GM10718, GM10719, GM10720, GM10721, GM10722, GM10800, GM10801, GM11168, Gm12757, Gm13117,
Gm13722, Gm15185, Gm15737, Gm15807, Gm17131, Gm17132, GM17535, GM17555, GM21738, GM21750, GM21833, GM21897, GM21962, Gm37102, Gm3739, Gm37515, Gm42669, Gm42785, Gm42927, Gm43070, Gm43498, Gm43540, Gm43960, Gm44060, Gm44578,
Gm44715, Gm45038, Gm5464, Gm7416, GM9985, Gpc6, Gpr165, Gprasp2, Grip2, Grk4, Gsg1l, Hrc, I830077J02Rik, Ighd, Igsf11, Il16, Il7r, Isca1, Ivns1abp, Jrkl, Kcnb2, Kcnh7, Elk1, Klhdc2, Lamtor3l,
Lif, Lmx1b, Lpar6, Lrp4, Lrrc75b, Lyrm1, Maf, Man1c1, Mc3r, Mmp16, Mrpl48, Mylk4, Myo18b, Myo1b, Myo5c, Nckap5, Nhs, Nhsl2, Nlrp12, Ntrk2, Ogfrl1, Opcml, Or10aa1, Or2h1b, Ovgp1,
P2ry12, P2ry13, Pbx1, Pfkfb3, Pgm2l1, Pkib, Pld1, Plod1, Plxna4, Prdm11, Prex2, Prkca, Ralgapa2, Raph1, Reep3, Rhob, Rhobtb1, Rock2, RP23-154H18.2, Rpgrip1, Rtn2, Scin, Sema4b, Sema6d, Semp2l1,
Senp7, Serpina10, Sesn3, Sf3b5, Sh3gl2, Shank1, Shisa6, Siglech, Siglecl2, Sik2, Sirt2, Slc10a2, Slc1a3, Slc2a5, Slit2, Smpd4, Sorbs2, Sox4, Srd5a3, St3gal5, St7l, Stim1, Stt3a, Suclg2, Tal2,
Tbc1d13, Tcp11l2, Tfdp2, Timp3, Tlr5, Tmcc1, Tmem119, Tmem44, Treml6, Trim9, Tspan18, Ttbk1, Tusc3, Ube2u, Upk1b, Usp54, Utp14a, Vmn1r58, Vmn2r55, Wdr17, Wdr87, Zbtb26, Zfp398, Zfp511, Zfp811
